BRD-K16478699_PLX-4720_A375_24_h_1.11_um
Homo sapiens, Harmonizome dataset LINCS L1000 CMAP Signatures of Differentially Expressed Genes for Small Molecules

Set type: small molecule perturbation
Association: gene-small molecule associations by differential expression of gene following small molecule perturbation
Measurement: gene expression by L1000 assay

Increased expression (207):
C1R, FBLN1, SULT1A1, CXCL12, TSPAN31, MAGED2, ERBB2, PBXIP1, TNFSF10, PFN2, MYLK, CCDC92, POLD4, GSDMB, BST2, ANXA4, SCNN1A, HCFC1R1, ISG15, RABAC1, MVP, GPNMB, PBX1, CFB, PLAAT4,
NFIL3, PIR, TPP1, H1-2, IFITM1, FOLR1, PSENEN, TPPP3, DDX17, FCGBP, CELF2, ROBO1, NRCAM, BBS1, TOX3, IGF1, ORAI3, GPRC5B, KLHL24, LIMK2, PEG3, C1RL, NEAT1, MN1, TMEM135,
ATF3, HLA-DRA, HLA-DMA, NFKBIA, CBLB, MTSS1, ADCY9, NCK2, PDZRN3, SOX2, PDCD4, EFHC1, PDGFD, ECM2, IQCK, IFI6, PLPP1, OSBPL9, HADHB, OGN, ALDH6A1, STON1, OSR2, PIK3R1, CPQ,
EFNA1, AHNAK2, SULT1A2, OBSL1, ABAT, ADIRF, GBP2, FOXO4, ST6GALNAC2, FLRT2, HPGD, HLA-DPA1, RASSF2, RPL31, FEZ1, C14orf132, CDKN1C, JUN, SSPN, SOX4, SPON2, EPHA3, TPD52L1, LAMB2, PPIC,
IRF9, HOOK2, VAV3, HLA-E, SERPINF1, TRIM2, H2BC5, GOLGA8B, CRABP2, C3, RHOBTB1, RSRP1, VPS13C, C1S, DDR1, DDX60, ALCAM, THBS3, SULF1, MINDY1, MEIS1, JUP, DCN, ADD3, GPM6B,
SPTSSA, PTN, 1060P11.3, DDR2, HBP1, IFIT1, ID4, PRAF2, TRIM22, NUPR1, MXRA5, PYCARD, PRSS23, PTPRD, OPTN, GJA1, SCRG1, TP63, MTUS1, SELENBP1, CAPN1, PRAME, GUSBP3, ACTG2, TRPS1,
SEMA3B, HLA-DRB1, MATN2, CD74, PLAGL1, RUNX1T1, AQP1, MEF2C, ACKR3, TM7SF2, PDGFRL, WBP1L, TOX, PRUNE2, CRYAB, MAGI2, TNS3, SSBP2, ALDH3A2, VGLL4, SH3BGRL, GSN, ABLIM1, SPG11, TNNT1,
CCN3, COL14A1, SPATA20, CFD, UCP2, COL21A1, SCGB2A1, GULP1, RABGAP1L, BTG1, ATP1A2, ATP1B1, APOD, H2AC6, FAXDC2, DECR1, MUC1, SMARCD3, GOLGA8A, H2BC12, GSTA4, QPRT, SLC35E2B, ASPN, PIK3C2B,
GAS1, METRN, SCGB1D2, EPHX1, GOLGA8H, YPEL5, MAF

Decreased expression (197):
ACOT7, AMD1, ANP32E, ANXA3, APOBEC3B, ASF1B, ASPM, ATAD2, AURKA, AURKB, BIRC5, BOP1, BRCA1, CCDC86, CCNA2, CCND1, CCNE2, CDC20, CDC25A, CDC45, CDC6, CDCA3, CDCA4, CDK1, CDK2,
CDKN3, CEMIP2, CENPA, CENPE, CENPF, CENPN, CENPU, CEP55, CHAF1A, CHEK1, CIT, CKS1B, COL4A1, COL4A2, CTPS1, CXCL1, DBF4, DCBLD2, DCK, DKK1, DLGAP5, DNAJC9, DSCC1, DTL, DUSP4,
DUSP5, DUSP6, ECT2, EFHD2, EGR1, EIF4E, EIF4EBP1, ENC1, EPHA2, ETV1, ETV4, ETV5, EXO1, EXOSC9, EZH2, FABP5, FANCI, FCN1, FEN1, FN1, FOSL1, FOXM1, GAL, GALNT14, GINS1,
GINS2, GPRC5A, GTPBP4, GTSE1, H2AZ1, HBEGF, HES1, HJURP, HMGA1, HMGA2, HMGB2, HNRNPAB, IER3, IGFBP3, IL13RA2, IPO7, ITGB5, KIF11, KIF14, KIF15, KIF18B, KIF23, KRT18, LIF, LIG1,
LMNB2, MAD2L1, MAFF, MCM10, MCM2, MCM3, MCM4, MCM5, MCM6, MCM7, MCUR1, MELK, MGLL, MICAL2, MKI67, MMP1, MTHFD2, MYBL1, NCAPG, NCAPG2, NEIL3, NEK2, NET1, NME1, NRGN,
NT5E, PAICS, PBK, PFKP, PGC, PHLDA1, PHLDA2, PLAUR, PMAIP1, PNP, POLE2, POLR1G, POLR3K, PPAT, PRC1, PSMC3IP, PTX3, RACGAP1, RAD51, RAD51AP1, RAD51C, RFC3, RFWD3, RGS4, RRM2,
SEH1L, SFRP1, SH2B3, SHCBP1, SLC20A1, SLCO4A1, SMAGP, SMC4, SPC25, SPRY2, SPRY4, SPTAN1, SRM, SRSF7, STC1, STK17A, STMN1, STX1A, SUV39H1, TACC3, TACSTD2, TCL1A, TGM2, TIMELESS, TIPIN,
TK1, TLR4, TM4SF1, TMEM158, TMEM97, TMPO, TOP2A, TPX2, TRIP13, TSPAN5, TSPAN8, TTK, TYMS, UAP1, UBE2C, UBE2S, UCK2, UPP1, VRK1, YKT6, YRDC, ZWINT
